Organism: Homo sapiens
Source: Harmonizome dataset Tahoe Therapeutics Tahoe 100M Perturbation Atlas
Set type: drug perturbation
Association: gene-drug perturbation associations by differential expression of gene following drug perturbation
Measurement: gene expression by RNA-seq

Increased expression (100):
- VGF (VGF nerve growth factor inducible)
- IGFBP3 (insulin like growth factor binding protein 3)
- MT2A (metallothionein 2A)
- LOC112694756 (uncharaterized LOC112694756)
- LEF1 (lymphoid enhancer binding factor 1)
- CD74 (CD74 molecule)
- DDX41 (DEAD-box helicase 41)
- EEF2 (eukaryotic translation elongation factor 2)
- MIDEAS (mitotic deacetylase associated SANT domain protein)
- RPL3 (ribosomal protein L3)
- PPFIA4 (PPFI scaffold protein A4)
- SRRM2 (serine/arginine repetitive matrix 2)
- BHLHE40 (basic helix-loop-helix family member e40)
- TAGLN2 (transgelin 2)
- FOSL1 (FOS like 1, AP-1 transcription factor subunit)
- TMEM178B (transmembrane protein 178B)
- NDRG1 (N-myc downstream regulated 1)
- PTPN12 (protein tyrosine phosphatase non-receptor type 12)
- YWHAG (tyrosine 3-monooxygenase/tryptophan 5-monooxygenase activation protein gamma)
- MYH9 (myosin heavy chain 9)
- CD59 (CD59 molecule (CD59 blood group))
- TNNC1 (troponin C1, slow skeletal and cardiac type)
- NUMA1 (nuclear mitotic apparatus protein 1)
- PPFIBP1 (PPFIB scaffold protein 1)
- HNRNPA1 (heterogeneous nuclear ribonucleoprotein A1)
- NAV2 (neuron navigator 2)
- TMSB10 (thymosin beta 10)
- ZYX (zyxin)
- PKM (pyruvate kinase M1/2)
- SFTPA2 (surfactant protein A2)
- PTTG1IP (PTTG1 interacting protein)
- HIVEP3 (HIVEP zinc finger 3)
- RNASE12 (ribonuclease A family member 12 (inactive))
- CABIN1 (calcineurin binding protein 1)
- CENPF (centromere protein F)
- SERPINA3 (serpin family A member 3)
- KIRREL1 (kirre like nephrin family adhesion molecule 1)
- DST (dystonin)
- HNRNPA2B1 (heterogeneous nuclear ribonucleoprotein A2/B1)
- NONO (non-POU domain containing octamer binding)
- NFKBIZ (NFKB inhibitor zeta)
- HSP90AB1 (heat shock protein 90 alpha family class B member 1)
- FBXO7 (F-box protein 7)
- MKRN1 (makorin ring finger protein 1)
- VEGFA (vascular endothelial growth factor A)
- YBX1 (Y-box binding protein 1)
- SOX10 (SRY-box transcription factor 10)
- ITPR2 (inositol 1,4,5-trisphosphate receptor type 2)
- SETBP1 (SET binding protein 1)
- EIF4H (eukaryotic translation initiation factor 4H)
- MT1X (metallothionein 1X)
- LUC7L2 (LUC7 like 2, pre-mRNA splicing factor)
- CHSY1 (chondroitin sulfate synthase 1)
- APP (amyloid beta precursor protein)
- FRMD6 (FERM domain containing 6)
- CEP250 (centrosomal protein 250)
- UBR5 (ubiquitin protein ligase E3 component n-recognin 5)
- MSN (moesin)
- HIVEP2 (HIVEP zinc finger 2)
- PGK1 (phosphoglycerate kinase 1)
- NFE2L1 (NFE2 like bZIP transcription factor 1)
- ITGB3 (integrin subunit beta 3)
- MACF1 (microtubule actin crosslinking factor 1)
- MED15 (mediator complex subunit 15)
- AHR (aryl hydrocarbon receptor)
- NBAS (NBAS subunit of NRZ tethering complex)
- PRKAR1A (protein kinase cAMP-dependent type I regulatory subunit alpha)
- CHST11 (carbohydrate sulfotransferase 11)
- HLA-C (major histocompatibility complex, class I, C)
- RNF145 (ring finger protein 145)
- FYN (FYN proto-oncogene, Src family tyrosine kinase)
- DCT (dopachrome tautomerase)
- SLC2A1 (solute carrier family 2 member 1)
- SND1 (staphylococcal nuclease and tudor domain containing 1)
- IQGAP3 (IQ motif containing GTPase activating protein 3)
- HIF1A (hypoxia inducible factor 1 subunit alpha)
- UBA1 (ubiquitin like modifier activating enzyme 1)
- PHLDA1 (pleckstrin homology like domain family A member 1)
- ACTN1 (actinin alpha 1)
- RBM33 (RNA binding motif protein 33)
- LGALS1 (galectin 1)
- GALNT2 (polypeptide N-acetylgalactosaminyltransferase 2)
- DHX15 (DEAH-box helicase 15)
- APLP2 (amyloid beta precursor like protein 2)
- PLEC (plectin)
- RNF213 (ring finger protein 213)
- EEF1G (eukaryotic translation elongation factor 1 gamma)
- EGLN1 (egl-9 family hypoxia inducible factor 1)
- B2M (beta-2-microglobulin)
- FLNA (filamin A)
- BCL9L (BCL9 like)
- EEF1A1 (eukaryotic translation elongation factor 1 alpha 1)
- WWP2 (WW domain containing E3 ubiquitin protein ligase 2)
- TNRC6A (trinucleotide repeat containing adaptor 6A)
- HNRNPH1 (heterogeneous nuclear ribonucleoprotein H1)
- NAV1 (neuron navigator 1)
- RAD23B (RAD23 nucleotide excision repair protein B)
- CPEB2 (cytoplasmic polyadenylation element binding protein 2)
- GAS7 (growth arrest specific 7)
- ENO1 (enolase 1)

Decreased expression (100):
- GAPDH (glyceraldehyde-3-phosphate dehydrogenase)
- HSPA5 (heat shock protein family A (Hsp70) member 5)
- HSP90B1 (heat shock protein 90 beta family member 1)
- TIMP3 (TIMP metallopeptidase inhibitor 3)
- MAGI2 (membrane associated guanylate kinase, WW and PDZ domain containing 2)
- IFI16 (interferon gamma inducible protein 16)
- SCD (stearoyl-CoA desaturase)
- GDF15 (growth differentiation factor 15)
- ERO1A (endoplasmic reticulum oxidoreductase 1 alpha)
- VIM (vimentin)
- MDGA2 (MAM domain containing glycosylphosphatidylinositol anchor 2)
- PRKRIP1 (PRKR interacting protein 1)
- IFRD1 (interferon related developmental regulator 1)
- MKLN1 (muskelin 1)
- IER3 (immediate early response 3)
- NLGN1 (neuroligin 1)
- POLR2A (RNA polymerase II subunit A)
- CANX (calnexin)
- PITPNC1 (phosphatidylinositol transfer protein cytoplasmic 1)
- PDIA4 (protein disulfide isomerase family A member 4)
- BACE2 (beta-secretase 2)
- NAMPT (nicotinamide phosphoribosyltransferase)
- TANC2 (tetratricopeptide repeat, ankyrin repeat and coiled-coil containing 2)
- IGFBP5 (insulin like growth factor binding protein 5)
- PTCHD4 (patched domain containing 4)
- TMEM123 (transmembrane protein 123)
- SLC25A36 (solute carrier family 25 member 36)
- BRAF (B-Raf proto-oncogene, serine/threonine kinase)
- NPR2 (natriuretic peptide receptor 2)
- CALU (calumenin)
- FN1 (fibronectin 1)
- GPC6 (glypican 6)
- HSP90AA1 (heat shock protein 90 alpha family class A member 1)
- KDM5B (lysine demethylase 5B)
- MYO1E (myosin IE)
- CUX1 (cut like homeobox 1)
- PNPLA8 (patatin like domain 8, phospholipase A2)
- WSB1 (WD repeat and SOCS box containing 1)
- EHBP1 (EH domain binding protein 1)
- TPT1 (tumor protein, translationally-controlled 1)
- TRIM2 (tripartite motif containing 2)
- RAB7A (RAB7A, member RAS oncogene family)
- TAS2R14 (taste 2 receptor member 14)
- IRF2BP2 (interferon regulatory factor 2 binding protein 2)
- CPED1 (cadherin like and PC-esterase domain containing 1)
- VCL (vinculin)
- GNAS (GNAS complex locus)
- CCND1 (cyclin D1)
- PTGS2 (prostaglandin-endoperoxide synthase 2)
- TMTC2 (transmembrane O-mannosyltransferase targeting cadherins 2)
- ARL6IP1 (ARL6 interacting reticulophagy regulator 1)
- ZSWIM6 (zinc finger SWIM-type containing 6)
- ANKHD1 (ankyrin repeat and KH domain containing 1)
- TMEM263 (transmembrane protein 263)
- JMJD1C (jumonji domain containing 1C)
- SCFD2 (sec1 family domain containing 2)
- TM4SF1 (transmembrane 4 L six family member 1)
- RYBP (RING1 and YY1 binding protein)
- SEC24A (SEC24 homolog A, COPII component)
- TAX1BP1 (Tax1 binding protein 1)
- TMEM158 (transmembrane protein 158)
- ABL2 (ABL proto-oncogene 2, non-receptor tyrosine kinase)
- ITPR1 (inositol 1,4,5-trisphosphate receptor type 1)
- SLC9A1 (solute carrier family 9 member A1)
- PNRC1 (proline rich nuclear receptor coactivator 1)
- PLOD2 (procollagen-lysine,2-oxoglutarate 5-dioxygenase 2)
- SEMA5A (semaphorin 5A)
- ZNF704 (zinc finger protein 704)
- MTDH (metadherin)
- REV3L (REV3 like, DNA directed polymerase zeta catalytic subunit)
- GCC2 (GRIP and coiled-coil domain containing 2)
- TBC1D22A (TBC1 domain family member 22A)
- PARVB (parvin beta)
- CTTNBP2 (cortactin binding protein 2)
- HIP1 (huntingtin interacting protein 1)
- MEF2A (myocyte enhancer factor 2A)
- BMPR2 (bone morphogenetic protein receptor type 2)
- RAB1A (RAB1A, member RAS oncogene family)
- RHEB (Ras homolog, mTORC1 binding)
- NCOA7 (nuclear receptor coactivator 7)
- LRRC23 (leucine rich repeat containing 23)
- SEC31A (SEC31 homolog A, COPII component)
- NIPBL (NIPBL cohesin loading factor)
- BZW2 (basic leucine zipper and W2 domains 2)
- GOLGA4 (golgin A4)
- COG5 (component of oligomeric golgi complex 5)
- NAP1L1 (nucleosome assembly protein 1 like 1)
- TLE4 (TLE family member 4, transcriptional corepressor)
- GTF2B (general transcription factor IIB)
- MXI1 (MAX interactor 1, dimerization protein)
- TRA2A (transformer 2 alpha homolog)
- SPDYA (speedy/RINGO cell cycle regulator family member A)
- ODR4 (odr-4 GPCR localization factor homolog)
- MEIS2 (Meis homeobox 2)
- MTHFD1L (methylenetetrahydrofolate dehydrogenase (NADP+ dependent) 1 like)
- ZMYND8 (zinc finger MYND-type containing 8)
- NEDD4L (NEDD4 like E3 ubiquitin protein ligase)
- EMP1 (epithelial membrane protein 1)
- COPB1 (coat protein complex I subunit beta 1)
- HILPDA (hypoxia inducible lipid droplet associated)

Set: Fumaric acid_C32
Fumaric acid perturbation in C32 cell line (Tahoe Therapeutics)
